ARID2
Homo sapiens, Harmonizome dataset CM4AI KOLF21J CRISPRi Gene Perturbation Atlas

AT rich interactive domain 2 (ARID, RFX-like). ARID2 is a subunit of the PBAF chromatin-remodeling complex (see BAF180; MIM 606083), which facilitates ligand-dependent transcriptional activation by nuclear receptors (Yan et al., 2005 [PubMed 15985610]).[supplied by OMIM, Mar 2008] (NCBI Entrez Gene Database, 196528)

Set type: gene perturbation
Association: gene-gene perturbation associations by differential expression of gene A following perturbation of gene B
Measurement: gene expression by RNA-seq

Increased expression (238):
FNDC9, TPPP2, SLC2A5, GPS2, DGAT2, ARMCX5-GPRASP2, SERPINA5, MGARP, RNF222, THOC7, ABCA13, C19orf67, SH2D6, ANKRD33, KNG1, LCAT, ELSPBP1, NDST4, DUSP8, SLC39A12, SMCO1, IRX1, ICAM1, SEPHS1, GPRC5D,
SERPINB8, NKPD1, GALNT5, VWA7, PAX3, LYVE1, ADH1B, OR2J3, GSTM5, MIP, TBX18, SLC35G5, NELFB, MAGEA2, PRELP, GHRH, GRIA2, CD34, HBM, CPLX3, TMC8, BRCA2, RPL13A, RGPD1, OIT3,
ITIH6, LRRC10B, RGL4, LVRN, TRIM73, SHCBP1L, NMUR1, VSX1, RAF1, SPINK6, SPEGNB, H3-5, VSIR, FAM234B, ARX, UNC93A, ADGRG3, OR6F1, CFAP157, TSPAN1, CCN3, SMIM26, SPDYE9, WASL-DT, ANKRD42-DT,
C8orf90, OOSP4A, TMEM238L, MYMK, PEAK3, STPG3, PPDPFL, PARVG, SDR16C5, NXPE2, DMP1, ACOT1, SPATA31G1, HHEX, KLHL35, COL19A1, PDE6C, WDR87, GOLGA6L2, ACP1, NHLRC4, UGT2A1, TARM1, ATP2B3, CDKN2A,
C1QTNF2, SLC9A3, GDF10, TLR7, TLR1, ALOX15, DYTN, FATE1, C11orf96, QNG1, TIGD2, KLF1, SLC7A9, TBC1D10C, ERICH6B, GOLGA6D, TNR, SV2B, CST7, TIGIT, MBOAT4, APOD, PCDHGB4, FNDC1, GNA15,
SHOX2, RGSL1, CSTA, TDRD10, ABTB1, CDH10, HSD11B1, OR13G1, IGIP, GPRC6A, OPALIN, GJC2, RIIAD1, HLA-DQB2, CFP, NR5A1, B4GALNT2, SPHKAP, GABRR1, C22orf42, DRD2, SHISA8, SLC36A3, COL6A5, HLA-DOB,
ITGA10, ANKRD54, CFB, LPAR5, MC5R, APOL1, DNAH8, KRT40, ANGPTL6, TAS2R43, PADI6, ACAN, MSLN, FOXP3, DMRTC1, CEACAM20, NRGN, HSPB9, PTGDR, CEACAM16, ZC3H11B, RAB7B, MARCHF8, NFE2L3, PBXIP1,
DHRS3, PIGC, CHODL, ACTN3, GPR160, LAMP1, COX5A, LEP, ATF7, R3HDM4, ITPKA, TCEANC, KIAA1586, SAV1, HPGD, ARRB1, PRR4, CALCOCO2, NDUFV2, COG2, LBR, RACGAP1, SHC2, HTR2C, SBSPON,
POM121, INTS3, TMEM115, BEX2, AK7, GPRIN3, MRPL30, NELFCD, CPNE1, TMEM108, RSPRY1, BET1, SOX21, F2RL1, PFAS, ALG6, PDCD2, OLFM2, DCLK2, ARPIN, DNMT3B, CCL26, UCHL5, MTERF4, PYCR3,
TPD52L1, HSPD1, ALDH7A1, BMP7, CAB39L, EI24, FSTL5, TERF1, RAB4A, CAPN2, TRIAP1, ARMCX2, MAPKAP1

Decreased expression (124):
- ASMT (acetylserotonin O-methyltransferase)
- BMP8A (bone morphogenetic protein 8a)
- RUMY3 (RUMY family member 3)
- MAP3K4-AS1 (MAP3K4 antisense RNA 1)
- PDZK1 (PDZ domain containing 1)
- PM20D1 (peptidase M20 domain containing 1)
- UPF2 (UPF2 regulator of nonsense mediated mRNA decay)
- SLC28A1 (solute carrier family 28 member 1)
- PSORS1C1 (psoriasis susceptibility 1 candidate 1)
- PTGFR (prostaglandin F receptor)
- BAIAP2L2 (BAR/IMD domain containing adaptor protein 2 like 2)
- CRYGN (crystallin gamma N)
- TIE1 (tyrosine kinase with immunoglobulin like and EGF like domains 1)
- OXGR1 (oxoglutarate receptor 1)
- KPNA7 (karyopherin subunit alpha 7)
- BRDT (bromodomain testis associated)
- RSAD2 (radical S-adenosyl methionine domain containing 2)
- CTF1 (cardiotrophin 1)
- OR13A1 (olfactory receptor family 13 subfamily A member 1)
- HRC (histidine rich calcium binding protein)
- PCDHGA12 (protocadherin gamma subfamily A, 12)
- BHLHA15 (basic helix-loop-helix family member a15)
- RBPJL (recombination signal binding protein for immunoglobulin kappa J region like)
- ARID2 (AT-rich interaction domain 2)
- HYI (hydroxypyruvate isomerase (putative))
- DUSP6 (dual specificity phosphatase 6)
- TMEM190 (transmembrane protein 190)
- ZNF112 (zinc finger protein 112)
- GSTM2 (glutathione S-transferase mu 2)
- LMO2 (LIM domain only 2)
- WNT4 (Wnt family member 4)
- KCNJ8 (potassium inwardly rectifying channel subfamily J member 8)
- THEMIS2 (thymocyte selection associated family member 2)
- ANTXR1 (ANTXR cell adhesion molecule 1)
- SPATA9 (spermatogenesis associated 9)
- LY6H (lymphocyte antigen 6 family member H)
- SLC24A3 (solute carrier family 24 member 3)
- ACE (angiotensin I converting enzyme)
- CCDC178 (coiled-coil domain containing 178)
- TNFRSF10D (TNF receptor superfamily member 10d)
- SFXN1 (sideroflexin 1)
- IFI35 (interferon induced protein 35)
- COL5A2 (collagen type V alpha 2 chain)
- TMEM9 (transmembrane protein 9)
- PACS2 (phosphofurin acidic cluster sorting protein 2)
- ZNF471 (zinc finger protein 471)
- TRIB3 (tribbles pseudokinase 3)
- PRDM14 (PR/SET domain 14)
- COL25A1 (collagen type XXV alpha 1 chain)
- AGAP3 (ArfGAP with GTPase domain, ankyrin repeat and PH domain 3)
- CD44 (CD44 molecule (IN blood group))
- RIMKLA (ribosomal modification protein rimK like family member A)
- CTSL (cathepsin L)
- FAM50B (family with sequence similarity 50 member B)
- C16orf46 (chromosome 16 open reading frame 46)
- ZER1 (zyg-11 related cell cycle regulator)
- ARPP19 (cAMP regulated phosphoprotein 19)
- GALK1 (galactokinase 1)
- ELAVL1 (ELAV like RNA binding protein 1)
- TSPAN11 (tetraspanin 11)
- ROBO2 (roundabout guidance receptor 2)
- PYGB (glycogen phosphorylase B)
- IRS2 (insulin receptor substrate 2)
- PNMT (phenylethanolamine N-methyltransferase)
- ELMO3 (engulfment and cell motility 3)
- EFNA5 (ephrin A5)
- PRUNE2 (prune homolog 2 with BCH domain)
- COL6A3 (collagen type VI alpha 3 chain)
- PPAT (phosphoribosyl pyrophosphate amidotransferase)
- GRIN2A (glutamate ionotropic receptor NMDA type subunit 2A)
- PSMD10 (proteasome 26S subunit, non-ATPase 10)
- ARID1A (AT-rich interaction domain 1A)
- SULT1C4 (sulfotransferase family 1C member 4)
- ZNF281 (zinc finger protein 281)
- ARIH2 (ariadne RBR E3 ubiquitin protein ligase 2)
- RPLP1 (ribosomal protein lateral stalk subunit P1)
- SPATA6L (spermatogenesis associated 6 like)
- FGFR3 (fibroblast growth factor receptor 3)
- ZNF865 (zinc finger protein 865)
- ABHD15 (abhydrolase domain containing 15)
- YWHAB (tyrosine 3-monooxygenase/tryptophan 5-monooxygenase activation protein beta)
- UBE2Z (ubiquitin conjugating enzyme E2 Z)
- UBTD1 (ubiquitin domain containing 1)
- BID (BH3 interacting domain death agonist)
- MMP21 (matrix metallopeptidase 21)
- WARS1 (tryptophanyl-tRNA synthetase 1)
- PKHD1L1 (PKHD1 like 1)
- DEPDC7 (DEP domain containing 7)
- SLC4A7 (solute carrier family 4 member 7)
- CYP2U1 (cytochrome P450 family 2 subfamily U member 1)
- UCP2 (uncoupling protein 2)
- MTSS2 (MTSS I-BAR domain containing 2)
- TRAF1 (TNF receptor associated factor 1)
- KIAA1217 (KIAA1217)
- BTD (biotinidase)
- IFITM1 (interferon induced transmembrane protein 1)
- OPRD1 (opioid receptor delta 1)
- DDIT3 (DNA damage inducible transcript 3)
- ACTG2 (actin gamma 2, smooth muscle)
- DNM1L (dynamin 1L)
- C1orf94 (chromosome 1 open reading frame 94)
- ALDH1L1 (aldehyde dehydrogenase 1 family member L1)
- GRAMD1B (GRAM domain containing 1B)
- KLHL24 (kelch like family member 24)
- UBE2E2 (ubiquitin conjugating enzyme E2 E2)
- CFAP77 (cilia and flagella associated protein 77)
- VDAC1 (voltage dependent anion channel 1)
- FBXO43 (F-box protein 43)
- ANK2 (ankyrin 2)
- DPP8 (dipeptidyl peptidase 8)
- ABHD17C (abhydrolase domain containing 17C, depalmitoylase)
- CTNND1 (catenin delta 1)
- PRDX2 (peroxiredoxin 2)
- ADAM10 (ADAM metallopeptidase domain 10)
- LAG3 (lymphocyte activating 3)
- DHRS4L2 (dehydrogenase/reductase 4 like 2)
- ZNF622 (zinc finger protein 622)
- KCTD7 (potassium channel tetramerization domain containing 7)
- FGFR1 (fibroblast growth factor receptor 1)
- POLR2E (RNA polymerase II, I and III subunit E)
- NUMB (NUMB endocytic adaptor protein)
- TSPAN3 (tetraspanin 3)
- ILK (integrin linked kinase)
- ANKRD16 (ankyrin repeat domain 16)
